Gene set: RAP1GAP
Species: Homo sapiens
Database: Harmonizome dataset CM4AI KOLF21J CRISPRi Gene Perturbation Atlas
Description: RAP1 GTPase activating protein. This gene encodes a type of GTPase-activating-protein (GAP) that down-regulates the activity of the ras-related RAP1 protein. RAP1 acts as a molecular switch by cycling between an inactive GDP-bound form and an active GTP-bound form. The product of this gene, RAP1GAP, promotes the hydrolysis of bound GTP and hence returns RAP1 to the inactive state whereas other proteins, guanine nucleotide exchange factors (GEFs), act as RAP1 activators by facilitating the conversion of RAP1 from the GDP- to the GTP-bound form. In general, ras subfamily proteins, such as RAP1, play key roles in receptor-linked signaling pathways that control cell growth and differentiation. RAP1 plays a role in diverse processes such as cell proliferation, adhesion, differentiation, and embryogenesis. Alternative splicing results in multiple transcript variants encoding distinct proteins. [provided by RefSeq, Aug 2011] (NCBI Entrez Gene Database, 5909)
Set type: gene perturbation
Association: gene-gene perturbation associations by differential expression of gene A following perturbation of gene B
Measurement: gene expression by RNA-seq

Increased expression (302):
SLC6A1, SLC25A45, UCP3, SLC16A8, SIGLEC5, SPOCD1, CCL3L3, SFXN3, LITAF, ADAD2, TRIM74, GFI1, RFPL2, RRAD, TM4SF20, ABHD16B, NPAP1, USP26, SLC26A9, IL22RA1, PLIN4, TMEM176A, PGAM2, TRIM15, CD163,
MBLAC1, OR2B6, HORMAD1, UBE2U, PTGER1, GNAT3, ETV2, NWD1, BTBD16, BTBD19, EBI3, NR2F2, ANXA2R, FXYD2, GALP, ADAMTS18, TMEM88, TAS2R46, HMX1, AVP, BFSP2, KCNIP3, KHDC3L, DLX4, SHE,
ADAT3, LRRIQ4, HIPK4, RFX6, NCCRP1, PTK6, ARHGAP36, FAM216B, PGM5, CEMP1, SPATA31G1, ROPN1L, AANAT, GOT1, SPRR2A, TAF9B, CEACAM8, TMPRSS4, PAPOLB, DOK7, REP15, LOC124906892, MS4A5, MCHR2, IRAG2,
GFUS, SPMIP9, SPEGNB, LITAFD, EXOC1L, NOTCH2NLB, LOC124903233, GREP1, H3-7, MINDY4B, PLPP4, DNAI7, ODAD1, LTK, PRG4, GDF7, UROC1, HPR, PCDHB12, CCIN, LIPJ, IZUMO1, KLF17, FAM153A, NTRK2,
TMPRSS11A, HLX, INHBC, DMBX1, IL6, IL4, PABPC1L2B, OOSP1, UTS2, NR0B1, PIWIL1, CREB3L3, C1QL2, APOBEC1, PDE1B, PGC, BHLHA9, ADGRG1, GRHL3, ADAM21, CIDEA, KRTAP5-11, CTXN2, PTPN22, SAMD5,
RAD21L1, EDN3, DNAH12, ASTL, KLK7, CYP24A1, KCNK7, FNDC8, KRT17, SYNGR4, CASS4, NTN5, DMRT1, RPA4, AMN, TFAP2A, ITGA10, KRT3, CATIP, GSTT2B, PRM1, P2RY13, WFDC8, ADAM8, HPX,
SLC6A17, DRD2, FAM209B, TBXA2R, PSKH2, IFITM5, SLC7A9, THBD, CYP26B1, TEX19, AQP8, ISL2, KCNN4, LYL1, GET4, C2orf66, SERPINA5, TRIM50, SDSL, DISP2, KCNA2, SERPINB8, C11orf42, TSPAN16, IGIP,
MMP3, MSMP, PFN4, ADCY4, TMEM45B, C4BPA, GOLGA8J, TEX29, DRC1, TTC22, CNGB1, TMPRSS13, CASQ1, PSMA8, NNMT, AQP10, POTEI, CDH22, PSG9, TBC1D26, LRRN4, CMPK2, TRIM7, PRR15L, SCN3A,
NUTM2D, SLC38A8, MAPK11, PRSS33, LST1, SLITRK3, RORC, PLGLB1, ITGB1BP2, ZFAND6, PDHX, ZNF704, BCL11B, RFC3, OXCT2, MBIP, EML2, CCDC60, H2AC6, TCL1A, MAPKBP1, DUSP4, SNTG2, ZSCAN32, SBDS,
TRAPPC2, BNIPL, FLI1, TLR2, RNF39, MRPS9, ACBD7, FAXC, GRIN2B, DHPS, RCBTB1, NUDT11, GRB2, SPCS2, DUSP1, CATSPERD, HCLS1, GDNF, CR1, KCNJ2, HSPA1L, DENND1B, RUVBL2, CRNKL1, ZNF622,
PRKAB2, AFF1, CDK18, GOLGA4, NBPF19, ASB1, EPS8L1, PLEKHB1, SPOP, THUMPD3, POLR2J2, KCNH4, CFAP74, FADD, PRCD, GNB3, CTHRC1, PIK3R1, FUNDC2, PITHD1, PEX5, SPIRE2, APOC1, RAB24, RFX4,
ADCK5, PCSK2, RAB2A, DCTD, ZNF644, ZNF736, PDIA6, MTMR7, UBXN6, MMACHC, HDAC3, ALG14, THADA, TOMM20, GPN1, FHOD3, CBFA2T2, KCNC4, LRIG2, PRELID1, RPP25, CYP20A1, FIZ1, KDM3B, NDUFV3,
TMEM9B, CLDN10

Decreased expression (126):
ATP2A1, C10orf90, PPP2R5B, MGARP, C19orf84, NUTM2E, ZFP64, ZMYND15, CA4, ABCA4, CACNA1E, HCFC2, MROH5, RGPD1, CCNE1, TMC8, SPON2, HLA-DPA1, EXOC4, TRAF1, GRIN2C, C10orf67, FA2H, DDX60L, SYCE3,
IL17D, ESR1, NLRC4, EFCAB9, KCNMA1, KLHL35, CTSF, GDPD4, C1orf105, MAP1LC3B2, LINC02798, INSL6, ESPNL, C10orf105, PROKR1, IQCJ, DUSP8, TDRD10, KCND3, LRRC56, KLK1, P2RY8, CRHR1, RHBDL1, HSD17B6,
MOCOS, LRP6, PLA2G7, GPM6B, SLC38A6, DNAH5, CDH15, ADAMTS2, SLC33A1, C8orf58, IRX2, HIPK3, KHDRBS2, PTPN4, C1D, BTRC, EID3, FAM110A, AKAP7, ADGRB2, C10orf88, WDR20, CHSY1, ZNF101, TRIM66,
C5orf47, PRR5, CDH3, SAMTOR, GDF3, ILDR2, IL15RA, FANK1, ARG1, AGPAT5, MATN1, USP2, CYP46A1, CCDC61, IFI6, NPPC, RAPGEF3, ECE2, ARHGAP12, ARG2, ERICH2, PDZD8, POT1, MAPK8IP3, NAALADL2,
POFUT4, RRN3, DUSP6, FBXO22, DYNC1H1, CTIF, ATP8B3, PSME1, DLGAP3, PPP1R35, CDCA4, APIP, RRAGA, ZNF225, DOP1A, TMEM128, ATAT1, MYL6B, LTBP1, LRRC20, ADK, KMT2D, TYW2, LSMEM2, FHIP2A,
GALNT1
